CRCGN015_MCF10A.WT.HP_24H:A21
Homo sapiens, Harmonizome dataset Carcinogenome Chemical Perturbation Carcinogenicity Signatures

n-[4-(5-nitro-2-furyl)-2-thiazo?lyl]formamide 10.93 um perturbation at 24 h in MCF10A.WT.HP (Carcinogenome)

Set type: small molecule perturbation
Association: gene-small molecule perturbation associations by differential expression of gene following small molecule perturbation
Measurement: gene expression by L1000 assay

Increased expression (22):
- SLC25A13 (solute carrier family 25 member 13)
- AGL (amylo-alpha-1,6-glucosidase and 4-alpha-glucanotransferase)
- ABCC5 (ATP binding cassette subfamily C member 5)
- MYBL2 (MYB proto-oncogene like 2)
- KLHL21 (kelch like family member 21)
- AGR2 (anterior gradient 2, protein disulphide isomerase family member)
- MICALL1 (MICAL like 1)
- KIF5C (kinesin family member 5C)
- BZW2 (basic leucine zipper and W2 domains 2)
- CEBPD (CCAAT enhancer binding protein delta)
- KDM5D (lysine demethylase 5D)
- PDLIM1 (PDZ and LIM domain 1)
- CRYAB (crystallin alpha B)
- CNPY3 (canopy FGF signaling regulator 3)
- DUSP11 (dual specificity phosphatase 11)
- PACS2 (phosphofurin acidic cluster sorting protein 2)
- KANK1 (KN motif and ankyrin repeat domains 1)
- EIF1AY (eukaryotic translation initiation factor 1A Y-linked)
- ZNRF2 (zinc and ring finger 2)
- AMOTL2 (angiomotin like 2)
- NOTCH1 (notch receptor 1)
- PICK1 (protein interacting with PRKCA 1)

Decreased expression (16):
KIF14, CD81, G3BP1, IARS2, DSG2, CLPX, ARID4B, CDC20, KDM3A, UBA1, TAF15, SMC1A, DCBLD2, RLF, RPGR, VPS28
